# AZD-8931

Organism: Homo sapiens
Source: Enrichr library LINCS L1000 Chem Pert Consensus Sigs
Set type: genes differentially expressed after treatment with a drug or compound
Resource: https://maayanlab.cloud/sigcom-lincs/#/Download

Up-regulated or higher (243):
ABHD4 ACSF2 ADAT1 ADCY9 ADGRG2 ADRB2 AHNAK AHNAK2 AKR1B1 AKR1C3 AKR7A2 ALCAM ALDH1A1 ANOS1 ANPEP ANXA4 AQP1 ARHGEF4 ARMCX3 ARMCX6 ASS1 ATP5MC2 ATP5PD ATP9A BBX
CA2 CAMK2N1 CAMLG CAPN1 CCDC86 CCNG1 CDC20 CDC25B CDCA4 CDIPT CDS1 CES2 CHGB CHMP6 CIAO3 CKB CLDN7 CLIC5 CLINT1 COG7 COL11A1 COX5B COX7C CPSF1 CREB3L2
CREG1 CTSK CXCL2 CYBC1 CYCS DCPH1 DDX17 DDX42 DEPTOR DGLUCY DLST DMAC2L DNAJA3 DNAJC6 DNMT3B DUT ECH1 EEF2 EFHC1 EFNA5 EHD2 EHD3 EIF5B ELF1 EPS8L2
ERBB2 ESD FAM13B FAXDC2 FBXW4 FHIT FOXD1 GABRP GAS6 GCC2 GNPTAB GOLGA8A GOLGA8H GPER1 GPX3 GRB7 GSTK1 GSTP1 HEBP2 HINT1 HMGN3 HSPA8 ID1 IFT57 ITGB4
JCHAIN KAZN KIF20A KLHL3 KLK5 KRT14 KRT15 KRT7 KRT8 KRT81 LEPR LEPROT LITAF LPCAT1 LPCAT4 LPIN1 LSM5 LXN LY75 LZTFL1 MAGED2 MAN2A1 MAPKAPK2 MARCKS MDFIC
MEOX2 MFAP2 MME MRPS2 MSMB MT1E MT1F MT1G MT1H MT1HL1 MT1X MUC1 MUC4 MVP MYLK NCOA4 NEBL NEFH NHERF1 NLGN4X NMNAT2 NMU NOTCH1 NPC2 NPDC1
NUCKS1 NUPR1 NXN ORAI3 OXLD1 PBXIP1 PCBP2 PDCD4 PDLIM4 PFDN4 PGGHG PGLS PHACTR2 PIEZO1 PIM1 PIM2 PIP5K1B PITX1 PLAAT4 PLAGL1 PLTP PLXND1 PNMA8A PPBP PPL
PPOX PROM1 PRPSAP1 PRSS8 PSIP1 PTGES RAB31 RAB40B RELB RIPOR2 RPS27L RPS6KA2 SCGB1A1 SDC1 SELENBP1 SERF2 SERPINB9 SERPINF1 SIRT3 SKAP2 SLC15A2 SLC25A6 SLC34A2 SLC38A10 SLC39A4
SLC46A3 SOD2 SORBS3 SPATA20 SPINT2 SPP1 SPSB3 ST6GAL1 ST6GALNAC2 SUB1 SULT1C2 TARBP1 TAX1BP1 TAX1BP3 TCF7L1 TFAP2C TFPI2 TM9SF3 TMEM165 TMT1A TNS3 TOX TPD52L1 TRAM1 TRAPPC3
TRIM22 TSC22D3 TXNIP UBA7 USP48 VAMP8 VAT1 VAV3 VCL VPS13C VPS41 VPS51 WASHC4 WFDC2 XK XYLT1 ZC3H12A ZFP36L2

Down-regulated or lower (249):
ABCC5, ADAM9, ADGRE5, ADM, AGAP1, AKT3, ALB, ALDH1A2, ALDH1A3, ALOX5AP, ANO1, AP1S2, APMAP, APOBEC3A, AQP9, ARHGAP26, ARHGDIB, ASAP1, ATF3, ATG3, BARD1, BCHE, BCL2A1, BIN1, BIRC5,
BPHL, C5AR1, CASP7, CBR3, CCL19, CCL20, CCL4, CCNA2, CCR1, CCR5, CD163, CD2, CD200, CD320, CD44, CD69, CD83, CD86, CD8A, CD8B, CD9, CDH2, CEACAM1, CENPU, CEP55,
CHST1, CLEC2B, CNR1, COL1A2, COL6A3, CPA3, CRNKL1, CSNK2B, CST7, CTNNAL1, CXCL10, DACH1, DCHS1, DEGS1, DENND5A, DGKD, DHRS2, DNMBP, DOCK4, DTL, DUSP4, DUSP6, EGR3, EIF4EBP1, ELOVL2,
EMP1, EMP3, ENC1, EREG, ETV5, FCGR2C, FCGR3B, FGG, FGL2, FN1, FOS, FOSB, FOSL1, FOXG1, FPR3, FZD10, GASK1B, GATA6, GATM, GCH1, GDF15, GEM, GK, GNAI1, GOLT1B,
GPM6A, GPR65, GPRC5A, GSTA4, HAT1, HBB, HBEGF, HIP1, HMGB2, HOPX, HOXC10, HSPA1A, HSPA6, IDE, IER3, IFI30, IFI44L, IFIH1, IFIT1, IFITM3, IFRD1, IKBKE, IL1RN, ISG15, ITGA6,
ITGAM, ITPRID2, JAG1, KCNE4, KHDRBS3, KIF5B, KIF5C, KLRK1, KMO, KRT13, LCK, LCP2, LEF1, LIF, LPXN, LYPD1, LYST, MAP2K1, MAP4K4, MAPK13, MBP, MCAM, MELK, MGP, MICB,
MLLT11, MMP12, MS4A4A, MS4A6A, MTF2, MX1, MYH11, NFATC3, NFE2L3, NKX3-1, NR4A2, NUSAP1, OAS1, OAS2, OAS3, ODC1, OLFM1, PCCB, PCNA, PCOLCE2, PDLIM3, PFDN2, PHLDA1, PHLDA2, PHTF2,
PIP, PLA2G7, PLAT, POSTN, PRF1, PRR7, PSMD13, PTGS2, PTP4A1, PTS, QDPR, RCAN1, RHOB, RHOH, RIT1, RRM2, RSAD2, S100A8, S100A9, SAT1, SATB2, SCD5, SCGB1D2, SCGB2A2, SERPINA1,
SERPINE2, SH2B3, SH3BP4, SLC16A6, SLC2A3, SLC35F2, SLC39A6, SLC5A6, SLC7A11, SLCO4A1, SMOX, SMS, SNRPB, SPRED2, SPRY2, SPTSSA, SRGN, ST3GAL5, STEAP1, TBC1D8, TBXA2R, TCP1, TESC, TFF3, TGFA,
TIAM1, TLR4, TM4SF1, TNFRSF11B, TNFRSF1B, TPD52L2, TRIB1, TRIB2, TSPAN4, TSPAN7, TUBB2A, TYMS, UAP1, UBE2S, UPK1A, USP18, WIF1, WNT5A, WSB2, WWTR1, XAF1, YES1, ZBTB18, ZWINT
